NMT1
Homo sapiens, CM4AI KOLF21J CRISPRi Gene Perturbation Atlas, Harmonizome

Up-regulated genes (301):
ABCA9, ABCG5, ABCG8, ACKR5, ACP2, ACSL6, ADAM18, ADAMTS18, ADAP1, ADGRA3, ADH1A, AGBL4, AKR1D1, ALDH1A1, ALPK3, ALX1, ALX4, AMBP, AMPD1, ANAPC13, ANKDD1B, ANKRD62, ANO3, AOC3, APBB1IP,
ARHGAP28, ARL14EPL, ASB14, ASB17, ASPA, ATP13A5, ATP1A4, ATP2B3, ATXN7L2, AZGP1, B3GNT6, BDKRB2, BHLHA15, C10orf105, C17orf107, C20orf204, C22orf31, C2CD4B, C2orf66, C3AR1, C6orf136, C8orf89, CABCOCO1, CACNA1G, CALHM1,
CASR, CATSPERD, CATSPERQ, CCDC110, CCDC144A, CCDC190, CCDC38, CCDC69, CCNA1, CCNO, CCNQ, CD80, CDH22, CDK7, CDNF, CFAP47, CHRNB2, CHST2, CLCN1, CLDN23, CLEC19A, CLRN1, CLRN2, CNTD1, COL12A1,
COL4A2, COL6A6, COL7A1, COX5B, CPB1, CPLX4, CPO, CPOX, CTXN2, CX3CL1, CXCR2, CYP1A1, DDTL, DDX11, DEFB109B, DIO1, DKK2, DMRT2, DMRTC1, DNAH8, DPRX, DUSP26, DYNC2I1, EDAR, EFCAB12,
EIF2D, ELOVL1, ENPP6, EPHA10, EPHA4, EPYC, F2, F7, FAIM, FAM135B, FAM153A, FAM194C, FAM228A, FGF22, FKBP15, FMR1NB, FNDC11, FNDC9, FNIP1, FXN, FXYD3, GABRA4, GABRR2, GARIN5B, GBA3,
GGA1, GJA5, GJC2, GLE1, GLYATL3, GNPAT, GOLGA8R, GPD1, GPER1, GPR149, GPR82, GPSM2, GPX2, GRAMD1C, GRAP2, GRM6, GRXCR2, GYG1, H2BC14, HAL, HBM, HCST, HTR3B, IFT81, ITGA10,
ITGAL, ITPKA, ITPRID1, KCNE4, KCNE5, KCNJ11, KEL, KIF19, KISS1, KL, KLHDC1, LASP1NB, LEPROT, LHPP, LILRB3, LIX1, LOC124902694, LRRC10B, LRRC4B, LTF, MAFK, MAGED4, MAP3K19, MCHR2, MDGA2,
MEIOB, MICAL3, MID2, MIEF2, MLIP, MMP10, MNAT1, MPP4, MRAP2, MRO, MRPS27, MS4A6E, NAT16, NFILZ, NIM1K, NLRP1, NOS2, NPC1L1, NPFFR1, NPIPA6, NPSR1, NTRK1, NTSR2, NUPR1, OPRL1,
OR1M1, OR52N5, P2RX3, PADI6, PAQR9, PAX6, PCDHA13, PCDHB11, PCDHB12, PCDHGA3, PCF11, PDCD1, PDF, PDLIM3, PHOX2A, PIK3R6, PKDREJ, PKP4, PLAAT5, PMP2, POMC, POU4F1, PPP1R14C, PRB4, PRH2,
PROC, PRSS16, PRSS55, PSD3, PSD4, PTGS1, RAB7B, RASSF5, RGS3, RHAG, RNF227, RPS15, SAG, SBSN, SERPINA5, SERPINB8, SH3TC2, SHBG, SHCBP1L, SIDT1, SIGLEC1, SLC10A4, SLC14A1, SLC22A10, SLC25A42,
SLC36A2, SLC46A3, SMPD2, SNX10, SNX32, SP6, SPATA31G1, SPATA31H1, SPATA6, SPDYE6, SPDYE9, SQOR, SRMS, SSC5D, STARD8, STOML3, SV2C, SYT5, TACSTD2, TG, TGM1, THSD8, TMED6, TMEM255A, TMEM31,
TMEM59L, TNFSF10, TNFSF4, TOM1L1, TOMM20L, TRAF3IP3, TRIM34, TRIM74, UBE2L5, UCP3, UGT2A1, UNC45B, UPK3B, USP25, VEGFD, VIP, VPS51, VWA7, YJU2B, ZACN, ZCCHC18, ZDHHC15, ZIC4, ZNF469, ZNF582,
ZRANB1
